# KLF9

Organism: Homo sapiens
Source: CM4AI KOLF21J CRISPRi Gene Perturbation Atlas, Harmonizome

Up-regulated genes (193):
ADRA1B AMIGO3 ANGPTL7 ANKS4B APOB APOC2 ARHGAP32 ARHGEF38 ARMC8 ASB17 ATOH7 BFSP2 C1QTNF8 C20orf202 CCDC17 CCDC87 CCDC97 CCND2 CCNP CD27 CEP112 CFAP107 CFAP119 CFAP221 CHFR
CHI3L2 CHIT1 CHRND CIB4 CLDN3 CLEC18B CLRN1 CNDP1 COX7B2 CSDC2 CTSF CXCR5 DERPC DGAT2L6 DLK2 DNAJC22 DRC1 DRC9 DRICH1 DUXB ECHDC2 EGR4 ELOVL3 EPGN EVPL
EZHIP FAM110A FAM114A1 FAM9C FAXDC2 FOXG1 FOXR1 FRMD7 FYB1 GAB4 GALNT15 GLT8D1 GNRHR GOLGA8N GPALPP1 GPR179 GPR85 GRAPL GRXCR2 GSG1L2 H1-2 H2BC4 HGD HIVEP2 HMGN2
HTR1B HTR3E IHO1 IL17REL IL7R IQCE ISM2 IZUMO2 IZUMO4 KCNE1 KCNK3 KIF19 KIF4B KLF2 KLK14 KRT86 LGALS12 LGALS14 LGSN LMCD1 LRRC42 LRRC55 LYL1 MAGED4 MARK4
MC1R MCM6 MFAP5 MIDN MIS18A MMP28 MNAT1 MPIG6B MRLN MYMK NGFR NKAPL NKX2-5 NLRP9 NPY2R NRM NT5DC2 OAS3 OLFM4 OR2A12 P2RX3 PADI4 PCDHGA3 PCDHGB4 PDK4
PHACTR3 PIGW PIWIL1 PKP4 PLA2G5 PLB1 PLEKHS1 PNLDC1 PPEF2 PRODH PRPSAP2 PSEN1 PSMA8 PXDNL RAB5C RASGRF1 RBM25 RFPL2 RSPO1 RWDD1 S100G SAA4 SAMD3 SCGB1A1 SCIMP
SERPINA10 SERPINB3 SLC25A39 SLC30A2 SLC34A3 SLC4A9 SLC5A1 SLX9 SMARCE1 SMIM22 SOAT2 SOST SPATA46 SPHK1 SPMIP9 SPNS3 SRD5A2 SSTR3 SSX3 SULT2A1 SYCP3 TAS2R43 TAS2R60 TBC1D28 THAP4
THSD1 TMC3 TMEM132C TMEM132D TNMD TPBGL TRAPPC5 UBA7 UQCC5 URGCP UTS2B VIT WDR1 WFDC11 YWHAB ZNF534 ZNF682 ZP1
